# Medrysone

Organism: Homo sapiens
Source: Enrichr library LINCS L1000 Chem Pert Consensus Sigs
Set type: genes differentially expressed after treatment with a drug or compound
Resource: https://maayanlab.cloud/sigcom-lincs/#/Download

Up-regulated or higher (247):
ABCC3, ABLIM1, ABLIM3, ACSL1, ACSL3, ADGRF5, ADIPOQ, ADIPOR2, ADK, AHCYL2, AKAP1, AKR1C1, AKR1C2, ALDH3B1, ALDOA, ALOX5, ALOX5AP, ANAPC13, ANPEP, AOX1, APBB2, AQP3, AREG, ASB13, ASPH,
ASPN, ASS1, ATAD2, ATRAID, ATXN10, AURKB, BCR, BPHL, C3, CA4, CACNA2D2, CAV1, CAV2, CCN5, CD163, CD27, CD52, CD74, CD9, CEBPD, CES2, CFD, CIB1, CNBP, COL11A1,
COQ9, CP, CPM, CRIP2, CRISPLD2, CRYBG1, CS, CSTA, CYCS, CYP4B1, CYREN, DDIT4, DHCR24, DHTKD1, DLD, DMBT1, ECHDC1, ECHDC3, EFEMP1, EMP2, EPB41L4B, EVI2A, FABP4, FAM13A, FBLN1,
FCN3, FGG, FKBP5, FOXO1, FPR1, FXYD3, GALNT14, GGCX, GLUL, GPD1L, GPI, GPRC5A, GPX1, GTPBP8, HACD2, HACD3, HDDC2, HOMER2, ID1, IGLL1, IL7R, IMP4, IRS2, ITGB6, ITGBL1,
ITPR3, JADE2, JCHAIN, JOSD1, KCNJ15, KCNK3, KCNS3, KRT19, KRT7, KYNU, LIMCH1, LOX, LPAR6, LPCAT1, LPL, LRRC15, LUM, MALL, MAOA, MB, MCL1, MME, MOCOS, MPV17, MPZL2,
MRPL15, MRPL23, MRPL40, MRPL57, MRPS16, MRPS18B, MSR1, MT1M, MT1X, MTUS1, MXRA5, MZB1, NAMPT, NDFIP1, NDUFS8, NEDD9, NFKBIA, NGRN, NKX2-1, NMRK1, NMU, NNMT, NOL3, NQO2, NRGN,
NRP1, NUDT9, NVL, NXN, OGFOD3, P3H2, PDCD4, PDK4, PDLIM1, PEG10, PER1, PHKA1, PLAAT4, PLAC8, PLPBP, PMM2, POLR2I, POLR2L, POSTN, POU2AF1, PPL, PPP1R1A, PRKAG2, PRKAR2B, PRKCD,
PRSS8, RAD51C, RETREG1, RGCC, RGS1, RNF130, RREB1, S100A8, S100A9, SCNN1A, SCNN1B, SDC1, SERPINE1, SESN1, SFTPD, SH3TC1, SIRT5, SLA, SLC26A2, SLC2A5, SLC37A4, SLPI, SMYD2, SOD2, SPINT2,
SPTSSA, SQOR, SRD5A1, SREBF1, STEAP3, STK39, STN1, STOM, SULT1A1, SURF1, SVIL, SYBU, SYNPO, TAX1BP3, TFPI2, TGFBR2, TIMP3, TMEM14B, TMEM164, TMEM204, TMEM223, TMEM230, TMT1A, TNNC1, TNS3,
TRAM1, TREM1, TREM2, TRIM14, TSC22D3, TSPAN13, TTLL12, TXNDC9, UAP1, UGP2, USP13, VAMP8, VEGFA, VIPR1, VPREB3, VSIG4, VTCN1, YME1L1, ZBTB16, ZDHHC4, ZNF544, ZNF586

Down-regulated or lower (248):
TFF1, MCOLN1, NES, TESC, IFI6, BTBD3, GAD1, CALB1, HSPA2, AADAC, PLEK, NFAT5, SLC27A2, ARID4B, EGR2, E2F2, ADAMTS1, LGALS1, ARG1, IL20RA, SCGB1D2, ARL4A, CRY1, ZC3H11A, KLF4,
PELI2, CADM1, GJA1, MEIS1, ADAM19, TNC, IL11, TCN1, HEPH, HMGCS2, DEFA5, COL9A3, MYRF, TPM2, IGFBP3, CANT1, BMP6, LIPG, GZMB, ALCAM, TMEM176A, RELB, SYNM, HERC5, TSPAN5,
LAP3, MID1, CST1, ADGRE5, RUNX3, FOXF1, ARHGEF2, AMACR, LGALS4, FMOD, OXTR, CSRP1, PCCA, NAP1L3, C2CD5, MACF1, PLCB1, TNFAIP2, SERPINA6, HSPA1A, TLE4, MX1, PROM1, UGT2B4, KCNJ2,
TMEM158, FILIP1L, CD200, CAPN6, SCARA3, SMAD3, SPATS2L, HNMT, CLU, PTPRN2, EGR3, ATP2B4, GAPDH, KCNMB1, TDO2, GPX2, CXCL3, GATA6, TPBG, SYNJ2, ALDH1A2, CST4, GC, GRIA2, SACS,
SRC, BAMBI, SQSTM1, CCR1, ZSCAN31, LRP10, SOX9, ID2, HOXB2, PCP4, MFAP2, MATN2, ACKR3, NPAS2, KLK5, PTN, ATP10D, SATB2, DACH1, NTS, GSTM3, DAAM1, ABCG2, TGFBI, LIF,
ADAMTS5, CGRRF1, NFATC3, CST3, IER3, BEX1, QPCT, VOPP1, CACNA1A, MAP7, ENGASE, TTR, STK26, UGT2B15, CEACAM5, CYP2E1, DLX2, TLR4, GPRC5B, FNBP1, RDH11, IFI27, CX3CR1, MSX1, PDLIM4,
SFXN3, AHNAK, TMEM176B, PAGE4, ESR1, SH3BP4, PBX1, CALHM2, NFASC, HMOX1, ALDOB, INPP5F, ANO1, EFHD2, RAB40B, LGALS3, FBXL7, IL17RB, ACTC1, RRBP1, IGFBP4, KRAS, DNMBP, MAPKAPK2, FBXL12,
ADAM28, MYO1E, CNN1, PNISR, TJP2, REG3A, SPRY2, SYT1, SCGB2A2, MAN2A1, TM4SF4, PFKL, EMX2, GDF15, KLK6, USP7, SCGB2A1, AMIGO2, TOX3, KIF5B, TSPAN8, GPR137B, SYT11, SMTN, PRUNE2,
ACTG2, FLNC, TFF3, KRT23, NR2F1, CDK17, GAS1, DUSP5, CYP2C9, VCAM1, FGF13, ID4, NPTN, MFHAS1, BMP4, GPM6A, ASCL1, POF1B, USH1C, SPINK1, GEM, ARAP2, TUFT1, SLC7A11, DACT1,
MARCKSL1, ISG15, CDH17, ITPRID2, APOD, AHI1, WLS, STK10, FUT8, SLC12A2, CCL2, ANXA6, ANXA5, MPPED2, GATM, PIK3C2B, MYH11, LGR5, PAX6, STC2, KANK1, PLA1A, MAP4K5
